Gene list: CPC012 MCF7 24H-12k-516s-10.0
Species: Homo sapiens
Database: Enrichr library LINCS L1000 Chem Pert
Set type: genes differentially expressed after treatment with a drug or compound
Resource: https://clue.io/

Up-regulated or higher (37):
- ESR1 (estrogen receptor 1)
- PRX (periaxin)
- AKR1C3 (aldo-keto reductase family 1 member C3)
- CLCNKB (chloride voltage-gated channel Kb)
- TCF12 (transcription factor 12)
- PPIA (peptidylprolyl isomerase A)
- DTNB (dystrobrevin beta)
- CACNG5 (calcium voltage-gated channel auxiliary subunit gamma 5)
- GAPDH (glyceraldehyde-3-phosphate dehydrogenase)
- MBNL1 (muscleblind like splicing regulator 1)
- FUT9 (fucosyltransferase 9)
- AAK1 (AP2 associated kinase 1)
- SLC29A1 (solute carrier family 29 member 1 (Augustine blood group))
- SPICE1 (spindle and centriole associated protein 1)
- MLNR (motilin receptor)
- KLHL27 (kelch like family member 27)
- SIGLEC8 (sialic acid binding Ig like lectin 8)
- KCNQ2 (potassium voltage-gated channel subfamily Q member 2)
- ITGB5 (integrin subunit beta 5)
- COL4A3 (collagen type IV alpha 3 chain)
- LIMK2 (LIM domain kinase 2)
- FAM234B (family with sequence similarity 234 member B)
- KCNK5 (potassium two pore domain channel subfamily K member 5)
- NOX4 (NADPH oxidase 4)
- PLSCR2 (phospholipid scramblase 2)
- NUSAP1 (nucleolar and spindle associated protein 1)
- EIF4E (eukaryotic translation initiation factor 4E)
- CALM1 (calmodulin 1)
- PLA2G2E (phospholipase A2 group IIE)
- EDA (ectodysplasin A)
- YRDC (yrdC N6-threonylcarbamoyltransferase domain containing)
- PLXDC1 (plexin domain containing 1)
- APEH (acylaminoacyl-peptide hydrolase)
- RFX1 (regulatory factor X1)
- PPFIBP2 (PPFIB scaffold protein 2)
- ARHGEF10 (Rho guanine nucleotide exchange factor 10)
- PRKD3 (protein kinase D3)

Down-regulated or lower (39):
TIMM17B, FUBP1, ZNHIT2, DIAPH2-AS1, CADM4, HSD17B2, H2AC11, DCPS, DRD1, BRCA2, LINC00588, GABRR2, SKIC2, CACNB1, HEXIM1, FBRS, CHD3, KEAP1, CA5BP1, DSCR4, COL8A1, APOD, ASH1L, DPYD, CRYZ,
ARRB2, HADHA, ZNF451, CDK2, ETS2, CDKN2A, RAB27A, ASGR2, DBP, OXA1L, ABCD1, APOC4, C6orf62, ZNF783
